LJP006 SKBR3 3H-celastrol-10
Homo sapiens, Enrichr library LINCS L1000 Chem Pert

Set type: genes differentially expressed after treatment with a drug or compound
Resource: https://clue.io/

Up-regulated or higher (28):
- ZNF589 (zinc finger protein 589)
- NUPR1 (nuclear protein 1, transcriptional regulator)
- ADAMTS1 (ADAM metallopeptidase with thrombospondin type 1 motif 1)
- GRIA2 (glutamate ionotropic receptor AMPA type subunit 2)
- HSPH1 (heat shock protein family H (Hsp110) member 1)
- NRN1 (neuritin 1)
- DENND2D (DENN domain containing 2D)
- HSPA1A (heat shock protein family A (Hsp70) member 1A)
- DMBT1 (deleted in malignant brain tumors 1)
- CCL18 (C-C motif chemokine ligand 18)
- GGCT (gamma-glutamylcyclotransferase)
- GPNMB (glycoprotein nmb)
- ZBTB18 (zinc finger and BTB domain containing 18)
- PLCB4 (phospholipase C beta 4)
- RPS4Y1 (ribosomal protein S4 Y-linked 1)
- CES1 (carboxylesterase 1)
- AGR2 (anterior gradient 2, protein disulphide isomerase family member)
- SELENBP1 (selenium binding protein 1)
- CALML4 (calmodulin like 4)
- TSPAN4 (tetraspanin 4)
- PTGDS (prostaglandin D2 synthase)
- TFF3 (trefoil factor 3)
- BEX3 (brain expressed X-linked 3)
- H2BC8 (H2B clustered histone 8)
- PROS1 (protein S)
- PHGDH (phosphoglycerate dehydrogenase)
- AZGP1 (alpha-2-glycoprotein 1, zinc-binding)
- NTRK2 (neurotrophic receptor tyrosine kinase 2)

Down-regulated or lower (46):
- ADAM10 (ADAM metallopeptidase domain 10)
- ADRB2 (adrenoceptor beta 2)
- AP2B1 (adaptor related protein complex 2 subunit beta 1)
- ARHGEF12 (Rho guanine nucleotide exchange factor 12)
- ASCC3 (activating signal cointegrator 1 complex subunit 3)
- BEX1 (brain expressed X-linked 1)
- CD24 (CD24 molecule)
- CLU (clusterin)
- COL5A2 (collagen type V alpha 2 chain)
- CPD (carboxypeptidase D)
- CPE (carboxypeptidase E)
- CRABP2 (cellular retinoic acid binding protein 2)
- CRYBG1 (crystallin beta-gamma domain containing 1)
- EFEMP1 (EGF-like fibulin extracellular matrix protein 1)
- EMP1 (epithelial membrane protein 1)
- EPHA3 (EPH receptor A3)
- FABP5 (fatty acid binding protein 5)
- FAT1 (FAT atypical cadherin 1)
- FBN2 (fibrillin 2)
- GOLT1B (golgi transport 1B)
- IGHM (immunoglobulin heavy constant mu)
- IGKV1-5 (immunoglobulin kappa variable 1-5)
- IGKV4-1 (immunoglobulin kappa variable 4-1)
- IGL (immunoglobulin lambda locus)
- KRT14 (keratin 14)
- LPL (lipoprotein lipase)
- MAN2A1 (mannosidase alpha class 2A member 1)
- NPIPB3 (nuclear pore complex interacting protein family member B3)
- NRIP1 (nuclear receptor interacting protein 1)
- OAT (ornithine aminotransferase)
- PEG10 (paternally expressed 10)
- PTGER4 (prostaglandin E receptor 4)
- RCN2 (reticulocalbin 2)
- RGCC (regulator of cell cycle)
- S100A14 (S100 calcium binding protein A14)
- SEL1L (SEL1L adaptor subunit of SYVN1 ubiquitin ligase)
- SORL1 (sortilin related receptor 1)
- SSR3 (signal sequence receptor subunit 3)
- SST (somatostatin)
- THBS1 (thrombospondin 1)
- TUBB2A (tubulin beta 2A class IIa)
- TUBB2B (tubulin beta 2B class IIb)
- VCAN (versican)
- WASHC4 (WASH complex subunit 4)
- ZNF185 (zinc finger protein 185 with LIM domain)
- ZNF22 (zinc finger protein 22)
